# CPC009 MCF7 6H-BRD-K33182644-10.0

Organism: Homo sapiens
Source: Enrichr library LINCS L1000 Chem Pert
Set type: genes differentially expressed after treatment with a drug or compound
Resource: https://clue.io/

Up-regulated or higher (41):
- ABR (ABR activator of RhoGEF and GTPase)
- ACAA2 (acetyl-CoA acyltransferase 2)
- ACTB (actin beta)
- ADAM17 (ADAM metallopeptidase domain 17)
- ADAMTS8 (ADAM metallopeptidase with thrombospondin type 1 motif 8)
- ALDOA (aldolase, fructose-bisphosphate A)
- AMDHD2 (amidohydrolase domain containing 2)
- APMAP (adipocyte plasma membrane associated protein)
- APOC1 (apolipoprotein C1)
- APRT (adenine phosphoribosyltransferase)
- ARHGAP35 (Rho GTPase activating protein 35)
- ARID4B (AT-rich interaction domain 4B)
- ATP2B1 (ATPase plasma membrane Ca2+ transporting 1)
- CCDC40 (coiled-coil domain 40 molecular ruler complex subunit)
- CDKN1B (cyclin dependent kinase inhibitor 1B)
- COPS8 (COP9 signalosome subunit 8)
- COPZ1 (coat protein complex I subunit zeta 1)
- CYLD (CYLD lysine 63 deubiquitinase)
- DCP1A (decapping mRNA 1A)
- DNAJB4 (DnaJ heat shock protein family (Hsp40) member B4)
- DUSP26 (dual specificity phosphatase 26)
- EN1 (engrailed homeobox 1)
- EPHX2 (epoxide hydrolase 2)
- FAM149B1 (family with sequence similarity 149 member B1)
- FRMPD4 (FERM and PDZ domain containing 4)
- HCK (HCK proto-oncogene, Src family tyrosine kinase)
- HLA-DRA (major histocompatibility complex, class II, DR alpha)
- IFT74 (intraflagellar transport 74)
- INTS9 (integrator complex subunit 9)
- KBTBD2 (kelch repeat and BTB domain containing 2)
- KCNK5 (potassium two pore domain channel subfamily K member 5)
- KLHL26 (kelch like family member 26)
- PHKA1 (phosphorylase kinase regulatory subunit alpha 1)
- PREPL (prolyl endopeptidase like)
- TGFBR2 (transforming growth factor beta receptor 2)
- TM4SF1 (transmembrane 4 L six family member 1)
- TMEM230 (transmembrane protein 230)
- VAV3 (vav guanine nucleotide exchange factor 3)
- ZNF787 (zinc finger protein 787)
- ZNHIT3 (zinc finger HIT-type containing 3)
- ZSCAN2 (zinc finger and SCAN domain containing 2)

Down-regulated or lower (23):
ACO2, ADGRB3, ALDH6A1, ANK1, ATP2B2, CCT8, CD44, CDC42EP1, CKLF, COMMD4, CRTC3, CRY2, CUL9, DNAH3, DOP1A, EHF, FLT3, ICAM1, JADE2, KNG1, OTC, PCLAF, SATB1
